Organism: Homo sapiens
Source: Enrichr library LINCS L1000 Chem Pert
Set type: genes differentially expressed after treatment with a drug or compound
Resource: https://clue.io/

Up-regulated or higher (38):
C2CD5, MNAT1, CILP, ANP32A, NXT1, CDC40, JUN, TANK, HDAC6, ALG8, ZNF287, DRD2, ENDOU, CDH3, CERS4, RFPL2, CDHR1, SLC27A3, DHRS7, ASRGL1, RBM15B, TRIM13, ARID5B, FBXO9, MVB12B,
IL6ST, DHX38, KIF5C, DYNC2LI1, CA4, CAPG, DICER1, C5, CCL25, LOC145678, ALDOB, AKR1C3, CBLL1

Down-regulated or lower (35):
PWP1, ARHGAP32, EPB41L1, ASGR1, CAPRIN1, HLF, COPZ1, GOLGB1, CACNA1I, CUL4B, HLA-DMA, SEC22B, OR10J1, ALOX5AP, BRAP, AHCYL2, CFAP68, ASAP3, CEP135, ARHGAP33, LINC00588, ATP5MJ, HCN2, DLGAP1, GM2A,
ERN1, HBB, ARHGAP25, ETF1, CLN3, DNAAF2, EIF5A, EED, CACNB1, CLEC7A

Set: CPC006 HCC515 6H-BRD-K86574132-48.0
